Organism: Homo sapiens
Source: Harmonizome dataset Carcinogenome Chemical Perturbation Carcinogenicity Signatures
Set type: small molecule perturbation
Association: gene-small molecule perturbation associations by differential expression of gene following small molecule perturbation
Measurement: gene expression by L1000 assay

Increased expression (4):
FPGS, MAP7, RFC2, PLSCR3

Decreased expression (10):
- TUBB6 (tubulin beta 6 class V)
- ANXA5 (annexin A5)
- NUSAP1 (nucleolar and spindle associated protein 1)
- CDC25B (cell division cycle 25B)
- S100P (S100 calcium binding protein P)
- PSMD10 (proteasome 26S subunit, non-ATPase 10)
- MRPS16 (mitochondrial ribosomal protein S16)
- GGPS1 (geranylgeranyl diphosphate synthase 1)
- SEC24C (SEC24 homolog C, COPII component)
- DYNLT3 (dynein light chain Tctex-type 3)

Gene list: CRCGN015_HEPG2_48H:I09
phenformin 11.16 um perturbation at 48 h in HEPG2 (Carcinogenome)
